BRD-A42649439_-666_HEPG2_6.0_h_10.0_um
Homo sapiens, Harmonizome dataset LINCS L1000 CMAP Signatures of Differentially Expressed Genes for Small Molecules

Set type: small molecule perturbation
Association: gene-small molecule associations by differential expression of gene following small molecule perturbation
Measurement: gene expression by L1000 assay

Increased expression (63):
- KRT6B (keratin 6B)
- THBS1 (thrombospondin 1)
- SERPINE1 (serpin family E member 1)
- CXCL8 (C-X-C motif chemokine ligand 8)
- CD55 (CD55 molecule (Cromer blood group))
- HMOX1 (heme oxygenase 1)
- AKR1B10 (aldo-keto reductase family 1 member B10)
- VEGFA (vascular endothelial growth factor A)
- ANKRD12 (ankyrin repeat domain 12)
- LGALS8 (galectin 8)
- BAZ1A (bromodomain adjacent to zinc finger domain 1A)
- MKNK1 (MAPK interacting serine/threonine kinase 1)
- PI3 (peptidase inhibitor 3)
- CHORDC1 (cysteine and histidine rich domain containing 1)
- FNDC3B (fibronectin type III domain containing 3B)
- SLC7A11 (solute carrier family 7 member 11)
- SLC7A1 (solute carrier family 7 member 1)
- CHIC2 (cysteine rich hydrophobic domain 2)
- SFN (stratifin)
- MCL1 (MCL1 apoptosis regulator, BCL2 family member)
- NEDD4L (NEDD4 like E3 ubiquitin protein ligase)
- DUSP6 (dual specificity phosphatase 6)
- MYC (MYC proto-oncogene, bHLH transcription factor)
- HBEGF (heparin binding EGF like growth factor)
- EGR3 (early growth response 3)
- AGO2 (argonaute RISC catalytic component 2)
- S100A6 (S100 calcium binding protein A6)
- FOSL1 (FOS like 1, AP-1 transcription factor subunit)
- LDLR (low density lipoprotein receptor)
- HERPUD1 (homocysteine inducible ER protein with ubiquitin like domain 1)
- CCL20 (C-C motif chemokine ligand 20)
- ALDH1A3 (aldehyde dehydrogenase 1 family member A3)
- PLAUR (plasminogen activator, urokinase receptor)
- MAP2K3 (mitogen-activated protein kinase kinase 3)
- GABPB1 (GA binding protein transcription factor subunit beta 1)
- IER3 (immediate early response 3)
- KLF6 (KLF transcription factor 6)
- CXCL1 (C-X-C motif chemokine ligand 1)
- SPRR2B (small proline rich protein 2B)
- S100A7 (S100 calcium binding protein A7)
- UGCG (UDP-glucose ceramide glucosyltransferase)
- PPP1R15A (protein phosphatase 1 regulatory subunit 15A)
- F2RL1 (F2R like trypsin receptor 1)
- DDX3Y (DEAD-box helicase 3 Y-linked)
- EFEMP1 (EGF-like fibulin extracellular matrix protein 1)
- EGR1 (early growth response 1)
- SPRR1B (small proline rich protein 1B)
- SERPINB4 (serpin family B member 4)
- TFF3 (trefoil factor 3)
- DDX21 (DExD-box helicase 21)
- SERPINB3 (serpin family B member 3)
- BTG1 (BTG anti-proliferation factor 1)
- STC2 (stanniocalcin 2)
- GPRC5A (G protein-coupled receptor class C group 5 member A)
- EIF1AY (eukaryotic translation initiation factor 1A Y-linked)
- S100A9 (S100 calcium binding protein A9)
- 1060P11.3
- TXNRD1 (thioredoxin reductase 1)
- PTX3 (pentraxin 3)
- CCN1 (cellular communication network factor 1)
- MAFF (MAF bZIP transcription factor F)
- KDM5D (lysine demethylase 5D)
- FASTKD5 (FASTK mitochondrial RNA regulator 5)

Decreased expression (41):
REEP1, PEG3, RAD51C, MFAP5, TSPYL5, PHYH, ITGA4, PRKCB, GM2A, LGALS1, CPE, GNAS, UCP2, QPRT, HLA-DQA1, SCD, CBR4, SERPINI1, TFAP2A, XIST, GATM, CD38, LGR4, SERPINE2, MAP7,
FGFR4, GGCT, MAN1A1, ADIRF, LMO2, SLC7A7, CLU, FGFR3, CEP70, ADAM10, PODXL, CLIC4, MEF2C, HBB, ADD3, CCND2
